Expanded 221-Mil21 Expansion K562-Mil21 GSE155812 1
Homo sapiens, Enrichr library RNAseq Automatic GEO Signatures Human

Study: GSE155812
Set type: genes differentially expressed between conditions of a GEO RNA-seq study

Up-regulated or higher (250):
GOLGA3, GPAT3, DUSP11, DNAJC3, GPR171, MIA2, CD55, CEP162, ERI1, F2RL3, CPEB1, HSPA8P8, SGMS2, BAIAP2, CASP7, CTRL, TESPA1, XIAP, KIT, FAM217B, CEMIP2, TEX30, LZTFL1, SEPHS2, RASSF8,
SIRPB1, PLEKHA1, CMTM6, PRKACB, CSF2RB, DSTN, GPR137C, SEMA7A, ACBD3, GIMAP5, LINS1, SLC7A6, CCNJL, MT1L, GBP1, APOL2, GPR34, CAB39, GEM, TLX3, CRTAM, SPAST, LACC1, APBA2, C3,
MORC3, KLRA1P, AP5M1, CSF1, SLA, SHOC2, MPZL3, SELENOW, IMPDH1P10, MAN1A2, NRIP1, KCTD9, NPAT, IL7, EPHB6, CCL3L3, ZNF439, HTATSF1, CADM1, HAVCR2, INSL3, UBASH3B, TDG, SNX10, XXBAC-BPG32J3.22,
ATF7IP2, CXCR6, TMEM163, GABARAPL1, STAM, CD200R1, RNASEL, CHIC1, SAMSN1, LRTM3, DNAJB11, SAMD14, ZACN, CCRL2, CCL3, PHTF2, AFF4, IKZF2, AC136352.3, MAN1C1, STXBP5, SERPINB9, AVPR2, CCDC117, TNFRSF18,
CTC-479C5.12, OSBPL8, PXYLP1, SEL1L, TP53I11, PGBD4P1, GMFB, KLRB1, BCL2L11, CCR1, HYDIN, PECAM1, ITGA2, RAPGEF6, CYP1B1, TAOK1, NPTX1, RNF130, NTRK1, ITGB3, TMCO1, ZDHHC13, ADGRL2, RASA2, SCYL2,
SETX, SCAMP5, SYT11, DCLRE1A, LAMTOR3, H3C8, IFI30, TPMT, PPM1D, ZBTB7C, NCR2, ITGA1, SOWAHD, IL1R1, SERPINB8, SLC2A9, CARD6, UBR1, CEACAM1, HEATR5B, ARMC8, KDELR3, FEZ2, KRAS, AC018755.18,
IL12B, CCNE2, CDH2, FAR2, TBK1, MT1F, CSF2, RPS6KA5, FYTTD1, ZMPSTE24, ASB2, TMED7, TP73, C1GALT1C1, ATP6V1C1, NCOA3, GIMAP2, HYCC1, TMEM167A, TRAM1, FOXN2, FAM9C, MAMLD1, IRF1, SLC12A2,
RGS10, CDK17, DOCK10, IL9R, MIER3, AFAP1L2, HYCC2, LINC02694, MT1E, FGD2, ABTB2, MRC2, SPRED1, JAM3, IL18R1, FURIN, SACM1L, MAF, LSR, ACVR1B, FAM91A3P, MOB4, UBLCP1, TAF13, TMEM204,
OSTM1, ACOT4, FAM3C, ABAT, TMED5, IKZF3, NEIL1, CDC73, CCR2, GLRX, GPR82, FAM199X, PAG1, ZNF300, LAG3, TENT4B, TRGC1, THEMIS, ATP10D, FAT4, ANKRD35, HIC1, TRAPPC13, MSR1, SP4,
ARHGAP42, PLXNA4, RASGRF2, ARL6IP5, H4C8, FXN, VPS29, MAP3K5, MTMR6, KRT86, AC068134.10, N4BP1, BCL2L15, EOGT, DCUN1D1, DTHD1, GPR55, E2F3, HOXB5, DRC11, RLN1, LILRP2, DUSP6, GLS, TBC1D23

Down-regulated or lower (250):
AACS, AARS1, ABCA3, ABCG1, ABHD14B, ABHD17C, AC027612.6, AC125232.1, ACSF2, ACSS2, ACTMAP, ADAM11, ADAM15, ADM2, ALDOC, ALKBH7, ALOX12B, ANKH, ANKRD11, ARID3A, ATF3, ATF4, ATXN2L, B4GAT1, BCKDHA,
BLVRB, BORCS5, BRME1, BTBD2, C2CD4D, CA11, CAMSAP1, CAPN5, CARD19, CARS1, CAVIN3, CBS, CCDC61, CD24, CD74, CDC42EP1, CDC42EP2, CFDP1, CHAC1, CHCHD6, CHD7, CKB, CLCN6, COXFA4L2, CRACD,
CRTAP, CRYL1, CTD-3088G3.8, CUL7, CUL9, CYP51A1, DGAT2, DHCR7, DHFRP1, DHRS4, DMAC1, DSC3, DTNB, ECH1, ECI1, EFNA3, ELFN2, ERGIC1, EVA1C, FADS1, FAHD2A, FAM117A, FAM219A, FAM86B3P, FDFT1,
FHL3, FKBP9, FN1, FOXRED2, FSCN1, FSTL3, GAA, GALK1, GCHFR, GKAP1, GLUL, GPT2, GPX4, GRHPR, GTPBP6, GYPC, H6PD, HABP4, HADH, HDAC5, HEBP1, HLA-DMA, HLA-DPB1, HLA-DQB1, HLA-DRA,
HLA-DRB1, HLA-DRB3, HMG20B, HOOK2, HS6ST2, IFFO2, IFIT2, IFITM1, IL21R, INSIG1, JAKMIP3, JUNB, KCNC4, KCNN4, KCTD15, KHK, KHNYN, KLF7, KMT5C, LAMA3, LDLRAD4, LMF1, LOC102724560, LONRF3, LRRC23,
LY75, LYL1, MACROD1, MARCHF9, MCAM, METRN, METRNL, MGLL, MID1IP1, MIF4GD, MIIP, MMAB, MSH5-SAPCD1, MVK, MYL5, NFIC, NINJ1, NIPSNAP1, NLGN2, NOP53, NREP, NT5M, NUAK2, OBSCN, OTOF,
PCGF2, PCSK4, PDE6C, PDE7A, PFKFB4, PHGDH, PIK3C2B, PIK3R2, PKD1, PKD1P1, PKN3, PLCXD1, PLIN3, POLM, PPP1R26, PRKCE, PSAT1, PSD, PTK7, QTGAL, RAB3D, RAD23A, RASA4CP, RBCK1, RERE,
RIPK2, RNASE6, RNF141, RNF208, RNF217, RP11-515E23.1, RUSF1, SALL2, SARS1, SAXO4, SCD, SCRN2, SEMA4A, SESN2, SH2B2, SHMT2, SIGLEC12, SIK1, SIRAL2, SIX5, SLC38A2, SLC39A11, SLC3A2, SLC41A1, SLC43A1,
SLC48A1, SLC50A1, SLC5A5, SLC6A9, SLC7A11, SLC7A5, SLC9A5, SMIM5, SMYD3, SNRPN, SPATA20, SPNS3, SQLE, SREBF1, ST3GAL3, STARD8, STX1B, SV2A, TANC2, TBX6, TCF7L2, TDRKH, THEM5, TIGIT, TKFC,
TLCD3A, TMEM143, TMEM205, TNK2, TRAK1, TRAPPC9, TRIB3, TRIP10, TSNARE1, TSPO, TTLL1, USP22, VEGFB, VLDLR, WNT8B, WWOX, XYLT2, YARS1, ZBED3, ZFP69B, ZMYM3, ZNF219, ZNF496, ZNF512, ZNF768
